Organism: Mus musculus
Source: Enrichr library RNAseq Automatic GEO Signatures Mouse
Set type: genes differentially expressed between conditions of a GEO RNA-seq study

Up-regulated or higher (250):
4930447C04Rik, 4930503L19Rik, Abca2, Abca3, Abcd4, AC149090.1, Acacb, Acap1, Acox3, Adam22, Adamts10, Adcy1, Adgrv1, Afap1, Agap1, Ahnak2, Alg6, Ank1, Ankrd24, Ankrd26, Anks1b, Apba1, Arhgef2, Ark2c, Armcx2,
Armcx4, Auts2, Azin2, B3gnt5, Bahcc1, Cacna2d1, Cacng6, Camta2, Caprin2, Ccdc107, Ccng2, Cecr2, Celsr2, Chac1, Chrnb1, Coro7, Creld1, Cryzl1, D630045J12Rik, Dclk2, Ddx19b, Dennd4b, Depdc5, Dgkh, Dlgap4,
Dmc1, Dmxl2, Dnm1, Dock3, Dscaml1, Dtx1, Dzip1, Ece2, Efs, Eif4g3, Eno2, Epb41l5, Evc, Faah, Fam13c, Fbxl20, Fgd1, Fgd5, Flad1, Foxred2, Gaa, Gdf15, Gli2, Gm10406, Gm28042,
Gm3411, Gm3558, Gnb4, Gpr137b, Gprasp2, Grb10, Gys1, Hexa, Hip1, Hmcn2, Hrk, Igdcc4, Igsf10, Ints6l, Iqgap2, Itga9, Itpr1, Kash5, Kcnq2, Kcnt2, Kif21b, Kit, Klf15, Klhl22, Krabd3,
Lama1, Large1, Lgi1, Lin28a, Lrp1, Lrp4, Lrrc8d, Lrrc9, Lysmd1, Man2b1, Map3k15, Map4k4, Mapk3, Mapkbp1, Marchf5, Mccc1, Mcf2, Med12l, Mef2b, Micall1, Mlxipl, Msi1, Mst1, Mtus1, Mvb12b,
Myo15b, Myo5a, Nbea, Nckap5l, Neu1, Nfxl1, Nlrp5-ps, Nos3, Notch3, Nova1, Npepl1, Numbl, Nup210, Ogdhl, Pard3, Patl2, Pcdhga1, Pcdhga10, Pcdhga12, Pcdhga2, Pcdhga7, Pcdhga8, Pcdhga9, Pcdhgb2, Pcdhgb4,
Pcdhgb5, Pcdhgb6, Pck2, Pde4c, Peak1, Phf10, Pianp, Pklr, Plag1, Plod1, Pltp, Plxna3, Pnpla7, Ppp4r1l-ps, Primpol, Prodh, Rasgrp4, Rasip1, Rb1, Rcor3, Rimbp3, Rims1, Rnf157, Rnf17, Rnpepl1,
Rpap1, Ryr1, Sacs, Satb1, Scly, Scn8a, Scube3, Sema4g, Sema5b, Sema6c, Sfi1, Shisa7, Slc1a4, Slc1a5, Slc25a40, Slc37a2, Slc38a7, Slc4a3, Slc4a8, Slc6a9, Slit2, Snx29, Sorbs1, Sort1, Spata31d1a,
Spats2, Spg11, Srcin1, Srgap1, Srgap3, Sstr5, Stard9, Stc2, Stox2, Stx1b, Synm, Tacc2, Tbc1d32, Tcl1, Tead2, Tek, Tert, Tex14, Trafd1, Trib3, Trim46, Tro, Trp53i11, Trp53inp1, Ttc28,
Uap1l1, Ulk1, Usp11, Vcan, Vegfa, Vps13c, Vwa8, Wdfy1, Wdr54, Wscd2, Ypel2, Zbtb4, Zbtb47, Zcwpw1, Zeb1, Zfp365, Zfp398, Zfp40, Zfp516, Zfp518b, Zfp521, Zfp629, Zfp655, Zfp827, Zfp946

Down-regulated or lower (250):
Vgll3, Aox3, Otx2, Etnk2, Ptpn13, Spire2, Slc6a8, Elk4, Arhgef19, Capn3, Foxp4, Apol6, Efnb2, Cdh13, Nrg1, Garin1b, Pura, Dysf, Abcc12, Peg10, Igsf9, Plekhg5, Rock2, Gpa33, Vmp1,
Focad, Pik3r3, Tpk1, Atxn1, Tnrc18, Dusp6, Zfp534, Rhbdf1, S100a6, Samd4, Zfp982, Zfp980, Mpzl3, Irak3, Acsl5, Bcl11a, Sdk1, Hps3, Eif2b5, Chic1, Zfp268, Nt5e, Csmd2, Ywhaq, Card10,
Myo5b, Bptf, Vat1l, Tmcc3, Sned1, Smyd2, Dpp6, Cemip, Hivep2, Capn15, Stmn2, Ctdsp1, Prex2, Hipk1, Rbm47, Col4a2, Bhlhe40, Serpinb9b, Zfp997, Dnah8, Cited4, Camk2a, Xaf1, Fry, Dock2,
Nub1, Dnmt3b, Rbms1, Rnf213, Plagl1, Msln, Apob, Mrpl23-ps1, Nphs1, Abhd2, Ptk2b, Sap25, Ttll4, Ino80, Nectin1, Myo1c, Dnajb6, Anxa1, Col4a1, Anxa11, Tbc1d9, Lonrf2, Scd1, Tle4, Erap1,
Capns1, Ndrg1, Bcl2l15, Slc29a3, Slc7a7, Wapl, Fsd1l, Castor1, Rgma, Rigi, Cdhr18, Top1, Sptb, Prag1, Sema3e, 9330159F19Rik, Nlrc4, Rapgef4, Prdx6, Phlda1, Lgals9, Rnf128, Gm9755, Lonrf1, Esrp1,
Irak2, Gm10323, Clmp, GM10722, Flrt2, Slc9a9, Trib1, Fras1, Dock5, Tnfrsf8, Arfgef1, Myo18b, Lcor, Ubtf, Mtcl3, Slc6a1, Gm42927, Gas2l3, Zfp428, Slc60a1, Niban2, Zfp423, Vstm5, Epas1, Fam169a,
Tns1, Tes, Grk6, Pgap6, Plaur, Nin, Cdc20, St8sia2, Cachd1, Pcolce2, GM13225, Grhl2, Chst15, Ccdc187, Sh3rf2, Llgl2, Zfp808, Nherf1, Tns3, Spns3, Zfp988, Irs2, Igfbpl1, Enox1, Etl4,
Dock4, Zbbx, Kirrel2, Rsph4a, Nos1, Klf6, Bcat1, Hmga2, Capn2, Cd38, Sox11, Slco5a1, Zfp652, Zfp125, Atl2, Itga1, Zfp981, Syne2, Dennd1b, Wdfy3, Catip, Cyp2s1, Nptx2, Exoc3l, Tmprss2,
Emp1, Tapbp, Pik3cb, Mfap3l, Dner, Bclaf1, Plcd1, Cltb, Prkci, Rps3a2, Ehmt2, Slc26a2, Adgrl2, Lamc2, Pnp, Ttn, Dpysl3, Zfp600, Jmjd1c, Endod1, Pdzd2, Thbs1, Lats2, Nrxn1, Sall3,
Dusp14, Cldn7, Jak2, Tbc1d1, Anxa2, Zfp978, Itga3, Zbtb41, 1810010H24Rik, Phldb1, Trim16, Ankrd33b, Plekhh1, Setx, Nefl, Zbtb2, Atp1a4, Gcnt3, Nufip2, Egr1, Tmtc2, Arhgap8, Actr2, Npr3, Krt8

Gene set: Mirna-Mediated Silencing Argonaute 6 Chr Seq GSE108800 1
Study: GSE108800
